Organism: Homo sapiens
Source: Harmonizome dataset Tahoe Therapeutics Tahoe 100M Perturbation Atlas
Set type: drug perturbation
Association: gene-drug perturbation associations by differential expression of gene following drug perturbation
Measurement: gene expression by RNA-seq

Increased expression (100):
CYP1B1, ITGA2, OSMR, NRP1, ITGA1, EXT1, TMEM156, HIF1A, SMOX, GPCPD1, PTGS2, FOXP1, NPC1, EFNA5, CAB39, TXNIP, NAMPT, IL6ST, MCTP2, DOCK5, ABCA1, HS2ST1, PLOD2, TMEM165, GCC2,
PTBP3, AKAP9, PDE4D, IFI16, ETV1, NTN4, NRIP1, ADD3, WDR26, AKAP12, B4GALT5, FTH1, KLHL5, RB1CC1, GBE1, PTPN12, FNBP1, AHR, SSH1, CPEB4, ARHGEF12, ITGB5, NIPBL, FNDC3B, ENO2,
TFPI, CDCP1, ZBTB20, SIPA1L1, MAP3K9, TOP1, FAF2, FRY, IFI27, SPRED1, TPR, SOS1, BOD1L1, ZMYND8, BPTF, PELO, CARD16, HIPK2, GLIS3, DCBLD2, SEC31A, VMP1, GOLPH3, NR3C1, SPRED2,
ZNRF1, BIRC6, RAB31, EIF2AK2, ETNK1, RUNX2, ASPH, GOLGA4, PLIN2, ATP2B4, FBXL5, PHC2, PHLDA1, NPAS2, SYNJ2, ASPM, MKI67, UBE2K, AOPEP, CD44, JMJD1C, LRP5, STAT3, VPS13B, BICC1

Decreased expression (100):
HSPA5, CXCL8, FN1, TRIO, NRG1, KCNMA1, LMNA, MT2A, ABL2, ZSWIM6, CAPZA2, TMSB4X, S100A10, HILPDA, TMSB10, HNRNPA2B1, SLC5A3, CADM1, INTS6, GRB10, RICTOR, BHLHE40, EPS8, EMP1, MYOF,
MAP4K5, ERO1A, HSP90AB1, RNF145, HELZ, SEPTIN7, RLF, FLNA, VIM, PSMD14, RBPJ, SPTBN1, IFRD1, TUFT1, GNAS, RAD21, FMNL2, FOSB, SOD2, FAM13A, PIM3, FOS, HSP90B1, KDM5B, RPL32,
TFPI2, TRA2A, H1-0, NUCKS1, ANXA2, FAT1, DDIT4, SFRP1, HBP1, RPL28, SOX5, ZC3HAV1, LRRC23, FERMT2, EIF4A1, RAB1A, NAP1L1, ERRFI1, RYBP, AHNAK2, NPM1, JUN, MACF1, TFG, TENM4,
SPDYA, DNAH5, OSBPL8, USP3, AEBP2, ATF3, SSBP2, AHNAK, SDCBP, PPP2R2A, BTAF1, PDIA6, RPS5, PSD3, WDR45B, ATP1B1, ARF1, RPL11, GAPDH, CTBP2, SPAG9, LIMCH1, SLC35F3, YBX1, HMGA2

Set: Brimonidine_SW 900
Brimonidine perturbation in SW 900 cell line (Tahoe Therapeutics)
